# CRCGN016_MCF10A.TP53.M_24H:D01

Organism: Homo sapiens
Source: Harmonizome dataset Carcinogenome Chemical Perturbation Carcinogenicity Signatures
Set type: small molecule perturbation
Association: gene-small molecule perturbation associations by differential expression of gene following small molecule perturbation
Measurement: gene expression by L1000 assay

1-hydroxyphenazine 100.0 um perturbation at 24 h in MCF10A.TP53.M (Carcinogenome)

Increased expression (109):
PCK2, MTHFD2, TXNRD1, AARS1, ALAS1, HMOX1, ASNS, CHAC1, RBKS, GLRX, UGDH, PHGDH, ADO, MSRA, SLC3A2, SLC7A11, PYCR1, TRIB3, SLC1A4, POLD4, CAMTA2, CHMP4B, GPC1, CTSL, PSAT1,
CTAGE8, TBPL1, ABHD4, DNAJB2, RAB11FIP2, CARS1, WIF1, YARS1, INPP1, XPOT, GARS1, HYOU1, STXBP1, WARS1, VSIG2, WDR7, LOC128125814, TARS1, EDEM1, CDK7, KHDC4, STAMBP, GNE, UVRAG, GTPBP2,
ST6GALNAC2, SARS1, EPN2, ARHGEF5, NPC1, ITFG1, EPRS1, SLC30A1, GFPT1, GALE, GSK3B, INTS3, ZYX, SHMT2, ADGRG1, TNFRSF12A, RSF1, LOC102724560, SLC67A1, KCTD14, CDPF1, ARMCX3, OARD1, AAMDC, RAB4A,
IDH1, ATF4, RBCK1, NOL3, ASS1, SNPH, GRB10, NDEL1, ZBTB35, RAP1GAP, RAB3A, VPS37C, EGR1, CEBPG, HMGCR, GSTZ1, TMEM39A, PRSS8, TES, MON1B, MYH9, NECAB3, NUCB2, INHBE, CDC42BPB,
TUFT1, SLC1A5, CDH6, SH3BP4, ASAH1, DECR1, ANKRD11, ELMO3, COPG1

Decreased expression (136):
- CDK4 (cyclin dependent kinase 4)
- CDC45 (cell division cycle 45)
- STMN1 (stathmin 1)
- RFC2 (replication factor C subunit 2)
- HOXA5 (homeobox A5)
- MCM3 (minichromosome maintenance complex component 3)
- PCNA (proliferating cell nuclear antigen)
- HSPA8 (heat shock protein family A (Hsp70) member 8)
- CCNB1 (cyclin B1)
- TUBB6 (tubulin beta 6 class V)
- SLC5A6 (solute carrier family 5 member 6)
- ZDHHC6 (zDHHC palmitoyltransferase 6)
- NUP85 (nucleoporin 85)
- BIRC5 (baculoviral IAP repeat containing 5)
- KIF20A (kinesin family member 20A)
- TNIP1 (TNFAIP3 interacting protein 1)
- MYBL2 (MYB proto-oncogene like 2)
- ELAC2 (elaC ribonuclease Z 2)
- POLE2 (DNA polymerase epsilon 2, accessory subunit)
- POLR2I (RNA polymerase II subunit I)
- PSRC1 (proline and serine rich coiled-coil 1)
- NT5DC2 (5'-nucleotidase domain containing 2)
- PIH1D1 (PIH1 domain containing 1)
- HSPA1A (heat shock protein family A (Hsp70) member 1A)
- POLR1G (RNA polymerase I subunit G)
- MCM10 (minichromosome maintenance 10 replication initiation factor)
- GINS3 (GINS complex subunit 3)
- PARP1 (poly(ADP-ribose) polymerase 1)
- CDC6 (cell division cycle 6)
- ATP6V0B (ATPase H+ transporting V0 subunit b)
- PSMG1 (proteasome assembly chaperone 1)
- GINS2 (GINS complex subunit 2)
- NUSAP1 (nucleolar and spindle associated protein 1)
- GRWD1 (glutamate rich WD repeat containing 1)
- DDB2 (damage specific DNA binding protein 2)
- AURKB (aurora kinase B)
- PAFAH1B3 (platelet activating factor acetylhydrolase 1b catalytic subunit 3)
- THAP11 (THAP domain containing 11)
- MCM6 (minichromosome maintenance complex component 6)
- CHAF1B (chromatin assembly factor 1 subunit B)
- GATA4 (GATA binding protein 4)
- DHFR (dihydrofolate reductase)
- WDR76 (WD repeat domain 76)
- MCM7 (minichromosome maintenance complex component 7)
- ZNF274 (zinc finger protein 274)
- FIRRM (FIGNL1 interacting regulator of recombination and mitosis)
- YKT6 (YKT6 vesicular SNARE protein)
- COLGALT1 (collagen beta(1-O)galactosyltransferase 1)
- JPT2 (Jupiter microtubule associated homolog 2)
- PLK1 (polo like kinase 1)
- CCNA2 (cyclin A2)
- ASF1B (anti-silencing function 1B histone chaperone)
- FEN1 (flap structure-specific endonuclease 1)
- CCNF (cyclin F)
- AURKA (aurora kinase A)
- HOXA4 (homeobox A4)
- CIAPIN1 (cytokine induced apoptosis inhibitor 1)
- DNAJC9 (DnaJ heat shock protein family (Hsp40) member C9)
- MRPS16 (mitochondrial ribosomal protein S16)
- CDCA4 (cell division cycle associated 4)
- FPGS (folylpolyglutamate synthase)
- SPC25 (SPC25 component of NDC80 kinetochore complex)
- NUP93 (nucleoporin 93)
- S100A3 (S100 calcium binding protein A3)
- CDKAL1 (CDKAL1 threonylcarbamoyladenosine tRNA methylthiotransferase)
- POLD1 (DNA polymerase delta 1, catalytic subunit)
- RFC3 (replication factor C subunit 3)
- DCK (deoxycytidine kinase)
- HAT1 (histone acetyltransferase 1)
- XPNPEP1 (X-prolyl aminopeptidase 1)
- SHQ1 (SHQ1, H/ACA ribonucleoprotein assembly factor)
- IL13RA2 (interleukin 13 receptor subunit alpha 2)
- TSEN34 (tRNA splicing endonuclease subunit 34)
- DNMT1 (DNA methyltransferase 1)
- KIF11 (kinesin family member 11)
- IKZF5 (IKAROS family zinc finger 5)
- ELP5 (elongator acetyltransferase complex subunit 5)
- PRPF31 (pre-mRNA processing factor 31)
- RFC5 (replication factor C subunit 5)
- NASP (nuclear autoantigenic sperm protein)
- KCTD20 (potassium channel tetramerization domain containing 20)
- TRIP13 (thyroid hormone receptor interactor 13)
- UFM1 (ubiquitin fold modifier 1)
- SUV39H1 (SUV39H1 histone lysine methyltransferase)
- SRSF2 (serine and arginine rich splicing factor 2)
- DSN1 (DSN1 component of MIS12 kinetochore complex)
- CHEK1 (checkpoint kinase 1)
- PSMC3IP (PSMC3 interacting protein)
- DLGAP5 (DLG associated protein 5)
- FASTKD5 (FASTK mitochondrial RNA regulator 5)
- PRKD3 (protein kinase D3)
- TPX2 (TPX2 microtubule nucleation factor)
- SMNDC1 (survival motor neuron domain containing 1)
- DNTTIP2 (deoxynucleotidyltransferase terminal interacting protein 2)
- ANAPC15 (anaphase promoting complex subunit 15)
- TUBA1B (tubulin alpha 1b)
- B4GAT1 (beta-1,4-glucuronyltransferase 1)
- CDCA3 (cell division cycle associated 3)
- GINS1 (GINS complex subunit 1)
- DDX19A (DEAD-box helicase 19A)
- POLE3 (DNA polymerase epsilon 3, accessory subunit)
- MRTO4 (MRT4 homolog, ribosome maturation factor)
- CWF19L1 (CWF19 like cell cycle control factor 1)
- PCMT1 (protein-L-isoaspartate (D-aspartate) O-methyltransferase)
- RPP30 (ribonuclease P/MRP subunit p30)
- RFWD3 (ring finger and WD repeat domain 3)
- NFKBIA (NFKB inhibitor alpha)
- EXO1 (exonuclease 1)
- DBF4 (DBF4-CDC7 kinase regulatory subunit)
- MCMBP (minichromosome maintenance complex binding protein)
- DCLRE1B (DNA cross-link repair 1B)
- PTGES3 (prostaglandin E synthase 3)
- PPP3CC (protein phosphatase 3 catalytic subunit gamma)
- MRPS17 (mitochondrial ribosomal protein S17)
- NDUFS3 (NADH:ubiquinone oxidoreductase core subunit S3)
- GTF3C4 (general transcription factor IIIC subunit 4)
- ANGPTL7 (angiopoietin like 7)
- DDX1 (DEAD-box helicase 1)
- TMEM51 (transmembrane protein 51)
- CENPA (centromere protein A)
- MCM4 (minichromosome maintenance complex component 4)
- ZNF324 (zinc finger protein 324)
- MCM5 (minichromosome maintenance complex component 5)
- PGRMC1 (progesterone receptor membrane component 1)
- RPP25 (ribonuclease P/MRP subunit p25)
- TMPO (thymopoietin)
- OIP5 (Opa interacting protein 5)
- LRIG1 (leucine rich repeats and immunoglobulin like domains 1)
- CHRNA5 (cholinergic receptor nicotinic alpha 5 subunit)
- TSPAN3 (tetraspanin 3)
- COA1 (cytochrome c oxidase assembly factor 1)
- CLTA (clathrin light chain A)
- RBL1 (RB transcriptional corepressor like 1)
- RAD51 (RAD51 recombinase)
- SNRNP25 (small nuclear ribonucleoprotein U11/U12 subunit 25)
- ART3 (ADP-ribosyltransferase 3 (inactive))
